Gene list: Pcbp1 E1 Intracellular Balancing GSE131826 1
Species: Mus musculus
Database: Enrichr library RNAseq Automatic GEO Signatures Mouse
Study: GSE131826
Set type: genes differentially expressed between conditions of a GEO RNA-seq study

Up-regulated or higher (250):
Zfp385a, Mfsd2b, Myadm, Serpina3g, Tal1, Ifi206, Nol4l, Reep5, Trim59, Pla2g4f, D630039A03Rik, Mcm3, Ermap, Cdc25b, Samd14, Nedd4, Hmga1, Tfr2, Atp1b2, Trgc4, Fes, Tmem176a, Gm26992, Dscam, Per1,
Hdac9, Il2rb, C1qtnf6, Cd38, Tmem109, Ctnnd1, Eml3, Pde2a, Cdc6, Trpm1, Selenbp1, Lgals3, Tgfbi, Ca2, Chst11, Gabarapl1, St3gal5, Rhd, Plp2, Ms4a4c, Gimap7, Kremen2, Vim, Cd24a, Naip5,
Vav2, Pld4, Capg, Crmp1, Igkv4-91, Hmgb3, Oas1a, Foxp3, Spry2, Myh10, Klf10, Ighv7-3, Ybx3, Phgdh, Ccr2, Snx9, Sord, Ccnf, Csf1r, Grn, Ighv2-2, Dhrs3, Trp53i11, Ndrg1, Dhx40,
Lmo2, Gpr55, Sall1, Rom1, Marchf8, GM15662, Sox4, Myb, Itih5, Ighv11-2, Mpeg1, Igkv9-124, Il10ra, Tef, Spire1, Rundc3a, Nfe2, Slc22a3, Pklr, Ighv8-5, Gm33707, Igkv8-34, Cpox, Ncapd2, RP23-402O17.1,
Gata2, Psd, Gpr15, C1qtnf12, Trgc2, Pheta2, Sphk1, Osbpl3, Daam2, Irf5, Sh3bgrl, Stom, Asns, Pck2, Cbfa2t3, Tfrc, Igkv4-57-1, Pmepa1, Angpt1, Ctse, Igkv14-100, Gm12895, Map7d1, Iigp1, Ighv13-2,
Jaml, Lyn, Uhrf1, Rbm3, Pdgfb, Fgl2, Gatm, Igkv4-68, Stard10, Ikzf4, Podnl1, Cat, Ccnb1, Slc43a3, Ptgir, Rap1gap2, Pias3, Pim1, Itga5, Cyp4f16, Cd81, Golm1, E2f8, Trdc, Emilin2,
Glipr2, Ank1, Sh3tc2, Rrm1, Lrrc20, Hic1, Mex3a, Hip1r, Alyref, Prr5l, Sdsl, Gsn, Adgrg1, Gm14984, Aqp1, She, Endod1, Arap3, Tmem176b, Muc3a, Mns1, Tpm3, Cmtm7, Cdca7, Slc45a3,
Penk, Zyx, Klf1, Gzmk, Eomes, Ccna2, Il2ra, Phlda3, Lars2, Emp1, Vat1, Gm5541, Slfn8, Igkv8-19, Plbd1, Igkv1-122, Ighv10-3, Nfam1, Gm12896, Prkar2b, Septin8, Map3k15, Peli2, Tnfaip2, 1110032F04Rik,
Ces2g, Stxbp1, Niban2, Aldh1a1, Ccn4, Gfi1b, Gsto1, Gvin2, Slc15a2, Jup, Slc15a3, Myo6, Scart1, Ca1, Axl, Mcm7, Igkv6-32, Ighv8-12, Igkv9-123, Melk, Spns2, Lad1, Gna15, Slc38a5, Steap3,
Kit, Hsph1, Clic4, Kcnh2, Slc25a21, Ube2e3, Igfbp4, Adgrg3, Eng, Slc2a3, Bbc3, Igkv16-104, Lyz2, Gm11425, Abcb4, Zfp219, Mcm5, Atp1a3, Ighv1-82, Nlrp1b, Coro2a, Add2, Tnfrsf9, F13a1, Igkv1-133

Down-regulated or lower (250):
Rhoh, Ager, Plcg1, Adamts14, Igkv4-55, Vamp1, 0610030E20Rik, Carns1, Snapc3, Ugcg, Slc16a5, Fbxw10, Parp3, H2-T22, H2-T24, Izumo1r, Lag3, Tespa1, Gvin-ps6, Inpp5k, Fam3a, Utrn, Csf1, Cyp4f13, Ust,
Txk, Zfp408, Ttc13, Vps13d, Col11a2, Rdh5, Rnf145, Lmf1, Eya2, Gfod2, Tmod4, Ighv8-8, Phf20l1, Atp11a, Syne2, Cul9, Abtb3, Arid3b, Prkaca, Lypd6b, Traj13, Cd55, Gm9726, Pigv, Gm18301,
Hspa1a, Eif2s3y, Mdn1, Map4k1, Ighg1, Wfikkn2, Gm14905, Muc6, Slc22a15, Scml4, Grap2, Pcnx3, Pcbp1, Lrp12, Acad10, Rnf123, Tmem260, Vmn1r-ps128, Dnah8, Med12, Palm3, Dgka, Spp1, Micall1, Tkfc,
Trib2, BC106179, Galk1, Ddx3y, Arhgap4, Tap1, Zcchc7, Slc2a4rg-ps, Meis3, Mapk8ip3, Pdk1, Arhgef1, H2-Q6, Tgfbr3l, Pou6f1, Rnf32, Grm6, Dennd4b, Plcb2, Ighv1-66, Rnf213, Obox8, Rexo1, Lgals4, Xaf1,
Cd109, Igkv4-70, Vipr1, Dock4, Gbp8, Zbtb37, Fam78a, Tasor, Cebpa, E030018B13Rik, Ppp1r12b, Tbc1d16, Mid1, Fyco1, Naglu, Celsr2, Fasl, Uty, Ighg2c, Angptl2, Cdh23, H2-D1, Ccdc22, Mst1, Rbck1,
Eme2, Gm10382, Araf, H2-Q4, Btla, Ighv14-4, Ptbp2, Tep1, Dennd2d, Dmtf1, Elmo3, Kdm5d, Rps3a2, Bmp7, Hspa1b, Ighv1-56, Plekhg2, Cacna1d, Traj15, Plcxd2, Pitpnm2, Satb1, Adgrl1, Slc2a1, Tyk2,
AW011738, Perm1, Gli1, Matk, Endov, Ephb6, Edem1, Nktr, Ighv1-50, Zfr2, RP23-385G14.1, Nacad, Hectd2, H2-K1, Ric8a, Xkrx, Sostdc1, Pmel, Bltp1, Got1, H2-Q7, Ighv1-71, Tcf7, Acaa1a, Gm2663,
Szt2, Cacna1a, Herc1, Zfp950, Lactb2, Dzip1, Ighv1-39, Prr29, Mppe1, Sp6, H2-Q5, Cars2, Tmie, Slc26a10, Ehmt2, Mylpf, Pkn1, Msh5, Galnt11, Tesc, Insyn2b, Wdr97, Zzef1, Sbf1, Scmh1,
Tmem175, Tent5a, Macf1, Gm9522, Herc6, Pigt, AC109138.1, Dnaja4, Pde3b, Gm42927, Ikbke, Ap3m2, Mvb12a, Tpm3-rs7, Prkcz, Chd7, Zfc3h1, Rps3a3, B4galnt4, Cxcr5, Il21, Gm15280, Ighv1-75, Smarca2, Smg1,
Pglyrp2, Cd274, Ggt5, Tnfrsf14, Capn11, Man2b1, Mylip, Zap70, H2-Q10, Itgal, Tuba3a, Plekhn1, Zfp53, Plbd2, RP24-560O24.2, Itk, Slc9a8, Efcab15, Zer1, Klhl17, Dqx1, Mdm4, Pgghg, Igkv5-39, Ptger1
